# nafcillin-2983

Organism: Homo sapiens
Source: Harmonizome dataset CMAP Signatures of Differentially Expressed Genes for Small Molecules
Set type: small molecule perturbation
Association: gene-small molecule associations by differential expression of gene following small molecule perturbation
Measurement: gene expression by microarray

Increased expression (98):
KLF5, SLC19A1, MIOS, P4HA2, MFAP3L, CTNNA1, TSC2, MET, NTN3, ZNF492, CAMP, CRIM1, FGFR3, RDX, SLC4A8, SNPH, SETD1B, YOD1, TPM3, APOD, CNNM1, RHBDD3, RPL23AP7, LINC00216, STEAP4,
ATXN2L, APLP2, NRP1, GK3, KRAS, FOXF1, IGHG1, STC1, FARP1, SLC12A8, TSPAN9, UGT8, CDK19, KMT2A, H2BC4, IGL, PRAMEF12, CYP27A1, MPZL1, PRUNE1, PRSS8, DGKA, MAGEA6, PPP4R3B, NINL,
DCN, ADORA1, PTGDS, GRAMD1B, GRIA3, NOL10, SLC5A3, RNASE3, NR6A1, RPS6KB1, PTPN13, IL1R2, FDPS, PLCL1, SMAD5, PREX2, FCMR, ENTPD7, TRPS1, INCENP, NFKBIL1, BTG3, IL4, RALGAPA1, LPAR1,
PTPN22, AFF3, ZNF225, RHBG, BLZF1, PFKFB4, MFNG, CTNS, ADD2, KCNAB1, OGT, ZBTB20, BANK1, RPL23AP53, HEXIM1, RNGTT, KLHL22, ZNF214, RFX2, SSBP2, DGAT1, CHMP6, ZNF500

Decreased expression (99):
- ALG12 (ALG12 alpha-1,6-mannosyltransferase)
- ANO2 (anoctamin 2)
- ANXA3 (annexin A3)
- AP5S1 (adaptor related protein complex 5 subunit sigma 1)
- APBB1IP (amyloid beta precursor protein binding family B member 1 interacting protein)
- APOC4 (apolipoprotein C4)
- BTF3P11 (basic transcription factor 3 pseudogene 11)
- C11orf16 (chromosome 11 open reading frame 16)
- C3orf18 (chromosome 3 open reading frame 18)
- C5AR1 (complement C5a receptor 1)
- CABP2 (calcium binding protein 2)
- CAPN15 (calpain 15)
- CASS4 (Cas scaffold protein family member 4)
- CCDC85C (coiled-coil domain containing 85C)
- CDHR2 (cadherin related family member 2)
- COPG2IT1 (COPG2 imprinted transcript 1)
- CPTP (ceramide-1-phosphate transfer protein)
- CRYGC (crystallin gamma C)
- CST1 (cystatin SN)
- CYP7B1 (cytochrome P450 family 7 subfamily B member 1)
- DDN (dendrin)
- DSCAM (DS cell adhesion molecule)
- DTX4 (deltex E3 ubiquitin ligase 4)
- EBF2 (EBF transcription factor 2)
- ELOA2 (elongin A2)
- ENTPD5 (ectonucleoside triphosphate diphosphohydrolase 5)
- FRMPD1 (FERM and PDZ domain containing 1)
- FRS3 (fibroblast growth factor receptor substrate 3)
- GNRH1 (gonadotropin releasing hormone 1)
- GPR35 (G protein-coupled receptor 35)
- GSDMD (gasdermin D)
- GUCA2A (guanylate cyclase activator 2A)
- H1-3 (H1.3 linker histone, cluster member)
- H1-6 (H1.6 linker histone, cluster member)
- H2AC13 (H2A clustered histone 13)
- H2AC14 (H2A clustered histone 14)
- H2BC15 (H2B clustered histone 15)
- HDAC7 (histone deacetylase 7)
- HOXB9 (homeobox B9)
- HOXC10 (homeobox C10)
- HPR (haptoglobin-related protein)
- HYAL2 (hyaluronidase 2)
- IFNA14 (interferon alpha 14)
- IGH (immunoglobulin heavy locus)
- KHDRBS2 (KH RNA binding domain containing, signal transduction associated 2)
- KLK11 (kallikrein related peptidase 11)
- KRT12 (keratin 12)
- KRT20 (keratin 20)
- LTA (lymphotoxin alpha)
- LTBP2 (latent transforming growth factor beta binding protein 2)
- MAP4K2 (mitogen-activated protein kinase kinase kinase kinase 2)
- MTSS2 (MTSS I-BAR domain containing 2)
- MUC2 (mucin 2, oligomeric mucus/gel-forming)
- MUC6 (mucin 6, oligomeric mucus/gel-forming (gene/pseudogene))
- NCKAP1L (NCK associated protein 1 like)
- NINJ2 (ninjurin 2)
- NMUR1 (neuromedin U receptor 1)
- NPPB (natriuretic peptide B)
- NSUN6 (NOP2/Sun RNA methyltransferase 6)
- NTSR1 (neurotensin receptor 1)
- OCLN (occludin)
- OR2F1 (olfactory receptor family 2 subfamily F member 1)
- PACC1 (proton activated chloride channel 1)
- PBOV1 (prostate and breast cancer overexpressed 1)
- PCK1 (phosphoenolpyruvate carboxykinase 1)
- PDE6C (phosphodiesterase 6C)
- PIP (prolactin induced protein)
- PLAT (plasminogen activator, tissue type)
- PLEKHG6 (pleckstrin homology and RhoGEF domain containing G6)
- PLOD1 (procollagen-lysine,2-oxoglutarate 5-dioxygenase 1)
- POLH (DNA polymerase eta)
- PPP1R2C (PPP1R2 family member C)
- PRR7 (proline rich 7, synaptic)
- RBFOX1 (RNA binding fox-1 homolog 1)
- RCAN3 (regulator of calcineurin 3)
- SCRT1 (scratch family transcriptional repressor 1)
- SH2D4A (SH2 domain containing 4A)
- SIGLEC15 (sialic acid binding Ig like lectin 15)
- SIX3 (SIX homeobox 3)
- SLC16A2 (solute carrier family 16 member 2)
- SLC16A6 (solute carrier family 16 member 6)
- SLC2A6 (solute carrier family 2 member 6)
- SLC8B1 (solute carrier family 8 member B1)
- SLC9A2 (solute carrier family 9 member A2)
- SPTLC3 (serine palmitoyltransferase long chain base subunit 3)
- SRD5A2 (steroid 5 alpha-reductase 2)
- STAG3L4 (STAG3 cohesin complex component like 4 (pseudogene))
- TANC2 (tetratricopeptide repeat, ankyrin repeat and coiled-coil containing 2)
- TCHH (trichohyalin)
- TCTN2 (tectonic family member 2)
- TFAP4 (transcription factor AP-4)
- TFDP3 (transcription factor Dp family member 3)
- TMC5 (transmembrane channel like 5)
- TMEM212 (transmembrane protein 212)
- UNC13A (unc-13 homolog A)
- VNN1 (vanin 1)
- ZNF747 (zinc finger protein 747)
- ZNF749 (zinc finger protein 749)
- ZXDB (zinc finger X-linked duplicated B)
